# LJP006 MDAMB231 24H-PI-103-3.33

Organism: Homo sapiens
Source: Enrichr library LINCS L1000 Chem Pert
Set type: genes differentially expressed after treatment with a drug or compound
Resource: https://clue.io/

Up-regulated or higher (62):
POLD4, FGF13, STC1, TPP1, TM4SF1, ABCA1, CBLB, RALGDS, GAA, ICAM1, LTBP3, TSG101, OXTR, HMGCS1, RPL31, MAFF, EGFR, LXN, LDOC1, SFTPA2, ZC2HC1A, MTSS1, GRN, ST6GALNAC2, TIMP3,
TGIF1, SAT1, HBP1, LAMP2, IRS1, RIN2, KIZ, RARRES1, GBP2, CFB, GPX1, TFPI2, WASHC4, CD55, ISG20, PLPP3, CTSA, GPRC5B, CPS1, HLA-E, ASPH, KLHL24, SQSTM1, GNG11, ETFB,
SOX9, TNFSF10, FOXO4, PGGHG, ALCAM, ABHD4, ID4, TFPI, DUSP4, PLCB1, PBXIP1, EFNA1

Down-regulated or lower (47):
- AOC1 (amine oxidase copper containing 1)
- APOE (apolipoprotein E)
- BLNK (B cell linker)
- CA2 (carbonic anhydrase 2)
- CCNA2 (cyclin A2)
- CCND2 (cyclin D2)
- CD24 (CD24 molecule)
- CDC20 (cell division cycle 20)
- CDC25A (cell division cycle 25A)
- CDC6 (cell division cycle 6)
- CDC7 (cell division cycle 7)
- CEACAM7 (CEA cell adhesion molecule 7)
- CENPU (centromere protein U)
- COPS3 (COP9 signalosome subunit 3)
- CTPS1 (CTP synthase 1)
- CXCL13 (C-X-C motif chemokine ligand 13)
- CXCL14 (C-X-C motif chemokine ligand 14)
- DBF4 (DBF4-CDC7 kinase regulatory subunit)
- DNM1L (dynamin 1L)
- DTL (denticleless E3 ubiquitin protein ligase adapter)
- EZH2 (enhancer of zeste 2 polycomb repressive complex 2 subunit)
- FABP5 (fatty acid binding protein 5)
- FEN1 (flap structure-specific endonuclease 1)
- GAL (galanin and GMAP prepropeptide)
- GINS2 (GINS complex subunit 2)
- GNAI1 (G protein subunit alpha i1)
- GRIA2 (glutamate ionotropic receptor AMPA type subunit 2)
- ICMT (isoprenylcysteine carboxyl methyltransferase)
- IGFBP2 (insulin like growth factor binding protein 2)
- KIF18B (kinesin family member 18B)
- MCM10 (minichromosome maintenance 10 replication initiation factor)
- MCM3 (minichromosome maintenance complex component 3)
- MELK (maternal embryonic leucine zipper kinase)
- MFAP5 (microfibril associated protein 5)
- MMP12 (matrix metallopeptidase 12)
- MTCL1 (microtubule crosslinking factor 1)
- MYBL2 (MYB proto-oncogene like 2)
- MYH10 (myosin heavy chain 10)
- NSD2 (nuclear receptor binding SET domain protein 2)
- PARP2 (poly(ADP-ribose) polymerase 2)
- PLBD1 (phospholipase B domain containing 1)
- POLE2 (DNA polymerase epsilon 2, accessory subunit)
- RFC3 (replication factor C subunit 3)
- RRM2 (ribonucleotide reductase regulatory subunit M2)
- TUBG1 (tubulin gamma 1)
- TWF1 (twinfilin actin binding protein 1)
- VOPP1 (VOPP1 WW domain binding protein)
